Organism: Mus musculus
Source: Enrichr library RummaGEO DrugPerturbations 2025
Set type: genes differentially expressed after treatment with a drug or compound
Resource: https://rummageo.com/

Up-regulated or higher (50):
- Aaas (achalasia, adrenocortical insufficiency, alacrimia)
- Actr5 (ARP5 actin-related protein 5)
- Akap8l (A kinase anchor protein 8-like)
- Ang (angiogenin, ribonuclease, RNase A family, 5)
- Ankrd17 (ankyrin repeat domain 17)
- Atoh7 (atonal bHLH transcription factor 7)
- Cep89 (centrosomal protein 89)
- Cltb (clathrin light chain B)
- Dcxr (dicarbonyl L-xylulose reductase)
- Dmbx1 (diencephalon/mesencephalon homeobox 1)
- Eef2 (eukaryotic translation elongation factor 2)
- Eif4enif1 (eukaryotic translation initiation factor 4E nuclear import factor 1)
- Eloa (elongin A)
- Emd (emerin)
- Fah (fumarylacetoacetate hydrolase)
- Golga3 (golgin A3)
- Il1r2 (interleukin 1 receptor, type II)
- Junb (jun B proto-oncogene, AP-1 transcription factor subunit)
- Klhl22 (kelch-like 22)
- Lrrc47 (leucine rich repeat containing 47)
- Map1lc3b (microtubule-associated protein 1 light chain 3 beta)
- Map3k8 (mitogen-activated protein kinase kinase kinase 8)
- Mbl2 (mannose-binding lectin (protein C) 2)
- Ncoa5 (nuclear receptor coactivator 5)
- Noxa1 (NADPH oxidase activator 1)
- Nrdc (nardilysin convertase)
- Nsun2 (NOL1/NOP2/Sun domain family member 2)
- Odf2 (outer dense fiber of sperm tails 2)
- Otog (otogelin)
- Pa2g4 (proliferation-associated 2G4)
- Pex12 (peroxisomal biogenesis factor 12)
- Phka2 (phosphorylase kinase alpha 2)
- Phkg2 (phosphorylase kinase, gamma 2 (testis))
- Psmc1 (protease (prosome, macropain) 26S subunit, ATPase 1)
- Psmd4 (proteasome (prosome, macropain) 26S subunit, non-ATPase, 4)
- Rnf212b (ring finger protein 212B)
- Srp68 (signal recognition particle 68)
- Srxn1 (sulfiredoxin 1 homolog (S. cerevisiae))
- Supt5 (suppressor of Ty 5, DSIF elongation factor subunit)
- Sympk (symplekin)
- Syt6 (synaptotagmin VI)
- Taf1c (TATA-box binding protein associated factor, RNA polymerase I, C)
- Tchp (trichoplein, keratin filament binding)
- Trpm4 (transient receptor potential cation channel, subfamily M, member 4)
- Txnrd1 (thioredoxin reductase 1)
- Ubtf (upstream binding transcription factor, RNA polymerase I)
- Vps11 (VPS11, CORVET/HOPS core subunit)
- Xrcc1 (X-ray repair complementing 1)
- Zfp775 (zinc finger protein 775)
- Zfyve1 (zinc finger, FYVE domain containing 1)

Down-regulated or lower (44):
- Igsf1 (immunoglobulin superfamily, member 1)
- Pole4 (polymerase (DNA-directed), epsilon 4 (p12 subunit))
- Cdh13 (cadherin 13)
- Bche (butyrylcholinesterase)
- Ctsc (cathepsin C)
- Epsti1 (epithelial stromal interaction 1)
- Gsg1l (GSG1-like)
- Ano4 (anoctamin 4)
- Slc35f4 (solute carrier family 35, member F4)
- Ctnna3 (catenin alpha 3)
- Raly (hnRNP-associated with lethal yellow)
- Gpr34 (G protein-coupled receptor 34)
- Prcp (prolylcarboxypeptidase (angiotensinase C))
- Fbxl22 (F-box and leucine-rich repeat protein 22)
- Dbh (dopamine beta hydroxylase)
- Ropn1 (ropporin, rhophilin associated protein 1)
- Tmem130 (transmembrane protein 130)
- Pard3b (par-3 family cell polarity regulator beta)
- Fermt1 (fermitin family member 1)
- Neil3 (nei like 3 (E. coli))
- Lgr4 (leucine-rich repeat-containing G protein-coupled receptor 4)
- Ptp4a2 (protein tyrosine phosphatase 4a2)
- Gpr33 (G protein-coupled receptor 33)
- Ralgps1 (Ral GEF with PH domain and SH3 binding motif 1)
- Fank1 (fibronectin type 3 and ankyrin repeat domains 1)
- Prkacb (protein kinase, cAMP dependent, catalytic, beta)
- Ten1 (TEN1 telomerase capping complex subunit)
- Fam3b (FAM3 metabolism regulating signaling molecule B)
- Tmem267 (transmembrane protein 267)
- Trim14 (tripartite motif-containing 14)
- Ccsap (centriole, cilia and spindle associated protein)
- Dip2c (disco interacting protein 2 homolog C)
- Pla2g15 (phospholipase A2, group XV)
- Rab21 (RAB21, member RAS oncogene family)
- Snx29 (sorting nexin 29)
- Slc9a9 (solute carrier family 9 (sodium/hydrogen exchanger), member 9)
- Gdpd5 (glycerophosphodiester phosphodiesterase domain containing 5)
- Gzmk (granzyme K)
- Kcnq1 (potassium voltage-gated channel, subfamily Q, member 1)
- Apbb2 (amyloid beta precursor protein binding family B member 2)
- St6galnac4 (ST6 (alpha-N-acetyl-neuraminyl-2,3-beta-galactosyl-1,3)-N-acetylgalactosaminide alpha-2,6-sialyltransferase 4)
- Asph (aspartate-beta-hydroxylase)
- Sebox (SEBOX homeobox)
- Sox12 (SRY (sex determining region Y)-box 12)

Set: GSE181749 0 V 1 CISPLATIN MOUSE
Study: GSE181749
